Organism: Homo sapiens
Source: Harmonizome dataset LINCS L1000 CMAP Chemical Perturbation Consensus Signatures
Set type: small molecule perturbation
Association: gene-small molecule associations by differential expression of gene following small molecule perturbation
Measurement: gene expression by L1000 assay

Increased expression (196):
SYK, ICAM5, SLC6A2, URGCP, ILKAP, CPT2, CARMIL1, COASY, NAGK, BCL10, ENDOU, ACSL1, GHR, CAMK1D, SEC24C, ETFDH, HADHA, TMEM39A, VPS4B, TNNI3, FKBP14, TSEN34, KATNA1, GFOD1, HSD17B7,
GTF2E1, ATOSB, WBP4, ACAA1, MYH7, ZNF200, CRLF3, NANS, HMGCS2, PAPSS2, GUSB, PHKG2, DMTF1, TAX1BP1, MYOM2, AKIRIN1, SERPINA5, HSD17B2, TRAPPC2, GABARAPL2, SPSB1, USP53, IP6K2, TWF2, ULBP2,
IL10RB, TST, RNF34, SIVA1, EXO1, U2AF1, NARF, RADX, USP33, LMAN2, SSR4, ZNF79, SLC33A1, PLSCR1, PI4K2A, CLIC5, IL1R2, THAP9-AS1, SLC25A20, LMBR1L, ENPP2, SFT2D2, BNIP3L, PLLP, ALDOC,
KIAA0753, TOB1, MTERF4, ZNHIT1, ORC6, CA3, PNPLA3, MYD88, WNT4, CCNP, FBLN2, TPH1, SAR1B, FAABTP, WIF1, DUSP9, PCSK5, PDYN, CDK5, YIPF3, OSBPL2, SPINK1, H2AC6, HPSE, HOOK1,
LIN7B, ZNF419, EIF4E2, EIF1B, RETSAT, UBFD1, MYL2, NRBF2, CHCHD7, NKIRAS2, SDF2, TNXB, IRAK4, STK17A, RALA, DAPP1, NAA10, TSG101, RWDD2A, LSAMP, ZSWIM8, ZNF451, ALOX12, TMEM70, DPYSL2,
FADS3, ZNF44, LPIN1, HCCS, CYP27B1, PRSS16, ZDHHC13, NOSIP, USP4, ZNF264, KATNB1, SIRT7, ZNF654, HUS1, SLC25A28, CEP152, MFSD11, SLC26A6, CLCC1, ZNF557, SERPINA6, NPPC, LDB3, LRRFIP2, SLC31A1,
MTFR1, TMBIM1, ASTE1, ATP6V0B, SYNJ1, ANKLE2, PELI1, LCMT1, MAGT1, RMND5A, VKORC1, DBF4B, FZD8, CBX8, CNIH4, CCNA2, CFD, PPFIA3, GDPD3, L2HGDH, FDFT1, TUBA3D, GCC2, ACOT8, CASP3,
RAD9A, ISOC1, ZNF362, SNAP29, TPST1, ZNF839, SLC1A4, NENF, ECHS1, GINS4, ELMO2, FDPS, TNNT1, ARL14, ZNF768, PGBD5, ADH1B, OAZ2, ERVMER34-1, MED8, DNASE2

Decreased expression (229):
DLGAP5, ALG8, MLLT11, BIN2, SPART, THAP12, IFT88, LINC01963, SALL2, PTPN12, TNFSF12, CORO2B, MXRA8, SLC11A2, SYDE1, DDR1, ARHGEF17, UBL3, S100A7, NOL9, KCTD14, LAMC1, IPO5, SDR39U1, VPS35L,
KAT7, PMF1, PFN2, TNF, MTPAP, ZCWPW1, ANP32E, SCRN1, TNIK, PDS5B, TP53, ANXA1, LY6G5C, NCR3, SPRR1B, MYO10, PHC1, DHRS12, PAX8, RFX7, NFKB1, RRAGB, ANP32A, MAPK6, SATB1,
PAAF1, MSH3, MLLT3, CDK2AP1, DPAGT1, CFAP74, TSKU, ZNF532, MINDY1, OR7C1, MTMR2, SPG21, PDE4D, TSPOAP1, GSAP, LIMD2, SMG7, HNRNPUL1, LOC100130331, LAG3, BANF1, TNFRSF14, LCP2, MALT1, ABCE1,
TG, ATXN10, MRPL9, H2AX, SERPINB3, PTTG3P, NCOA2, KCNA5, ZNF22, DNM1, SRRM1, CPAP, SNU13, FBRS, SLC29A1, TCIRG1, MAP2K5, NME4, ENTR1, GTF2IRD1, GPR3, MRPS14, ITGB2, PKP4, GIP,
NNT, TRIP6, C2CD3, N4BP3, BICRAL, MTHFD1, PARP8, CRIM1, JHY, CST4, CDH6, SNCAIP, ALDH3B1, SREK1, FLT3LG, PLEKHB1, IL2RB, SACS, GCLM, AKR1B1, MELK, EIF4B, CD3G, HES1, ALDH1A1,
CARD9, ALOX5AP, ZMYND11, TBKBP1, TENM4, ZNF93, ZNF639, ITGAM, RUNX2, ASIC1, KIF20B, PRLR, STOML2, TMEM209, GMPR2, HDGF, DDX47, ACP6, OXSR1, PDLIM4, WSCD2, LINC01278, TLCD3A, TESMIN, KLRB1,
FUBP3, MTARC1, SOX9, OLFML2A, HOXA2, PUM3, TRIM17, PSME3, CAPG, HYDIN, GALC, ARHGAP26, SENP6, HLA-F-AS1, CD160, B3GAT3, BECN1, C11orf21, FMO4, ZNF783, CDC42SE1, RELB, WIPF1, PTMA, TFAP4,
TRDMT1, GPR162, DLG4, TCERG1, SIK3, PTPN9, AOC4P, SLC28A1, CRH, TOR4A, GPSM3, SET, ZNF85, SRBD1, ITM2B, TZMP1, GTF2F2, NOL6, FARP1, SLC25A13, EFEMP2, CYP24A1, LINC00339, ABL1, WSCD1,
ZNF692, HNRNPU, MLH3, ERBB2, ABCB11, CD244, RPS6KB1, ARMCX2, LRP5L, NPAS3, RELN, MDM4, SLC52A1, MLST8, RPRM, MIPEP, PYCARD, MPDZ, KCNJ12, SINHCAF, ZNF33B, MRGBP, EML3, KANK2, WDR74,
IGHMBP2, PGLYRP4, CD33, NRSN2

Set: BRD-K89923892
